Organism: Homo sapiens
Source: Enrichr library RNAseq Automatic GEO Signatures Human
Set type: genes differentially expressed between conditions of a GEO RNA-seq study

Up-regulated or higher (250):
THAP12, PIAS2, RUVBL2, OXA1L, ICMT, DAP3, ATP1B1, SAR1B, TACC2, ZNRF3, TP53I11, CEACAM7, ASH1L, CYBC1, GTF3A, SLC2A10, BCL2L11, G3BP2, ELMO3, TMEM50B, TRIM24, NACC2, ZYX, ASB8, FAM171B,
UGP2, RHOBTB2, RUFY2, NCEH1, KPNA1, PIK3R2, SNX27, CYBA, MSMO1, ZNF354A, ZFYVE9, MAP4K2, OAS2, DNAJC7, DBN1, CREB3L1, BNIP3, ADCY9, CNOT3, POM121, CTSA, VEGFA, TNRC6C, INPP5A, RC3H2,
CPNE2, PRPF3, PGGHG, PGM1, PAFAH1B2, NCOR2, PFAS, SEC24B, USP15, SS18, NELFB, YWHAH, PANK3, MMP15, DNPEP, ARHGAP45, SOCS4, TMEM191A, RTN4RL1, LSM14A, ASPHD1, ATP11C, ITPR3, ALDOA, MAVS,
SLC29A2, PTBP3, RASD2, NEURL1B, LRP8, CLASP1, TOP1MT, ADGRL1, BCAT2, SPDEF, FBXO41, POLR1A, TMEM63C, TGFBR1, KIF1A, TMEM184B, P3H4, VLDLR, MIF, SCAMP1, CABLES1, BLTP2, POM121C, PFKFB3, PRC1,
SSBP4, ANGPTL4, PADI2, ANO10, MIDEAS, AK4, MYEOV, MAP3K6, UHMK1, PYGB, THG1L, SH3PXD2A, MCRIP2, CD151, RBPJ, SEC63, SLC6A8, QKI, GDF11, SCARB1, KCNK6, MTFP1, MTPN, SPTLC1, SNX30,
KCNH2, LDHA, ZNF680, SP3, IDH3A, LAMTOR1, ATF2, TGFB1, ZFR, PGRMC2, MYADM, VIPR2, PDPR, TYMP, HMG20B, DSP, IL10RB, SUCLG1, CLCN2, CHST15, SNRNP27, LRFN4, ALDH9A1, TMEM87B, SPOPL,
MED15, ATP6V0C, ATP2C1, NT5DC2, CHCHD10, IAH1, SGTA, N4BP3, IPO11, CHPF, PKP3, SEMA6B, TEX2, CD81, GNB1, OSGIN2, ATP6AP1, ZNF28, CDKN3, MARVELD1, P2RX4, HIPK3, PALM, DHX40, YES1,
RAB2A, RNPS1, PDK1, NAV1, SYT12, B4GALNT4, LRFN1, RETREG2, SOX12, RAB14, ZDHHC20, SLC29A4, USP38, PHF1, MED28, MNMIP1, CASKIN1, OLFM1, PRRC2B, KIF20A, FHOD1, EMP2, PPP1R14B, IGFBP5, BCL3,
KLHL8, CTXN1, SLC41A1, UBE2Q2, SLC39A4, EHBP1L1, FCGRT, MBTPS1, EML3, MYC, MBOAT7, HNRNPUL1, GOLGA4, SRPK2, CCDC88C, SLC27A3, U2AF2, ALCAM, MAPK3, RTF1, TLN1, PXDN, SBNO1, ELOVL7, POLR3E,
SERHL2, DNMT1, RIN1, EIF4E2, MMGT1, JAG2, KREMEN2, CERK, KAT5, ATE1, TCFL5, XYLT2, TNRC6A, HOMER1, PJA2, RBM15B, FGFRL1, RMC1, MED13L, HIP1, ZFAND6, F12, MARK4, CAPNS1, SLC25A6

Down-regulated or lower (250):
ABAT, ABHD4, ABITRAM, ABLIM1, AC240274.1, ACADM, ACE2, ACOX1, ACP3, ADGRF4, ADGRL2, AFDN, ALG10B, ALOX15, AMMECR1, AMOTL1, AMOTL2, ANK3, ANKRD35, ANXA2, ANXA9, ARAP2, ARHGEF28, ATOSA, ATP11B,
ATP6V1A, BLOC1S5, BPGM, BTN3A1, BTN3A2, CAB39L, CAMSAP2, CAP2, CAPN1, CASD1, CAST, CBX6, CCNG2, CD55, CDS1, CELF1, CEP15, CETN3, CHIC1, CHPT1, CLCN4, CNTRL, COBLL1, COL9A2, COPS7A,
CTDSP2, CTNND1, CWC27, CYB5R3, DAAM1, DAB2, DBI, DCAF17, DCAF8, DCDC2, DENND2C, DIPK2A, DOCK11, DPAGT1, DST, DSTYK, DYRK1B, EHF, EIF2B2, ELL2, EMC2, ENOX2, ENSA, ENTPD5, EPHA4,
EPS8, ERC1, ERCC6, ESRP1, ESYT2, F11R, FAM157A, FBN1, FBXW4, FCGR1A, FHIP2A, FIGN, FILIP1L, FKBP1A, FOCAD, FRK, FRMD8, FRS2, GASK1B, GLCCI1, GLS, GORASP1, GPBP1L1, GPD2, H1-0,
H1-10, HIPK2, HNRNPH3, HOOK1, IFT56, IGFBP4, IKZF2, IMPA1, INSIG1, ITPRID2, JMJD1C, KBTBD6, KCNK1, KCTD2, KCTD20, KDM7A, KIAA1217, KIF21A, KLF4, LANCL1, LGALS1, LIPA, LIPH, LMNA, LRSAM1,
LYPD3, M6PR, MARCHF8, METTL15, MID1, MIDN, MMUT, MNAT1, MTMR9, MYOF, N4BP2, NEBL, NECTIN4, NGRN, NIPAL3, NRIP1, NRP2, OARD1, OAZ2, OBSL1, OSBPL1A, OTUD4, OTUD6B, PAK2, PALM3,
PDZK1, PERP, PGLYRP2, PHF2, PHKB, PHTF2, PIK3CA, PLEKHA8, PLPP1, PLS1, POF1B, PPIP5K2, PPM1F, PRKCH, PRSS27, PTEN, PTPRK, PUS10, RABGAP1, RAD17, RBFOX2, RBM8A, RBMS1, RECQL5, RELCH,
REXO2, RFX5, RFX7, RHOB, RHOBTB1, RIN2, RMI2, RNF11, RNF13, RNF24, RNF38, ROCK2, RPS6KA3, RTN4, S100A16, SALL4, SEMA3C, SEPTIN2, SEPTIN8, SH2D4A, SHKBP1, SIKE1, SLC19A2, SLC2A12, SLC37A1,
SLC9A2, SLCO4C1, SMIM5, SNX10, SNX13, SORL1, SOX4, STARD13, STARD3NL, STRN4, STX17, STX3, SUN2, SYT16, TACC1, TAPT1, TASOR, TBC1D5, TCAF1, TERF2IP, TET2, TET3, TFAM, TFDP2, TMEM237,
TNKS2, TNRC6B, TOP2B, TPD52L1, TRAF3IP2, TRMT1L, TTC8, TTPAL, TUBA5P, UBE4B, UNC5C, UQCRC2, USP40, USP46, USP53, UTRN, VASN, VEZT, VPS36, WBP1, XRN1, YAP1, ZBTB41, ZCRB1, ZNF385A

Gene set: Determining Collaborates Setting Therapy-Resistant GSE106694 2
Study: GSE106694
